# zinc sulfate NA rat GSE11091 sample 2840

Organism: Rattus norvegicus
Source: Enrichr library Drug Perturbations from GEO
Set type: genes differentially expressed after treatment with a drug or compound
Resource: http://www.ncbi.nlm.nih.gov/geo/

Up-regulated or higher (152):
Acat1, Adam23, Adap2, Akap10, Akr1c14, Apbb1ip, Apmap, Apoe, Arhgap27, Arpin, Asb12, Atp5f1d, Atxn1, Avpr1a, Bag3, Bcl2l2, Bex1, Bhlha15, Calcr, Camk2b, Cavin2, Ccndbp1, Cdh16, Cdk13, Cenpb,
Cenpt, Cerkl, Chmp5, Chpf2, Clmp, Cox16, Mcpt1, Cpt1b, Crispld2, Cryab, Cxcl1, Cyb561, Cyp2c13, Ddb2, Defb22, Dok7, Donson, Dync1i1, Rnase3, Ei24, Eif3l, Eloa, Ephx1, F13a1, F2rl2, Fcrl6,
Fgf22, Fmo1, Folh1, Fth1, Gabre, Gcg, Glis2, Gprc5a, Grm6, Gzmf, Hsf1, Hyls1, Icam1, Il15, Inhba, Kcnj10, Kif13a, Klra22, KRTAP5-5, Lama3, Lap3, Lmo7, LOC102549726, Slc7a12, Kcnmb1,
Mpp1, LOC678910, LOC683801, LOC685111, Fam241a, Lrp11, Lsm10, Maged2, Map3k3, Mecr, Medag, Mfsd12, C7h8orf82, Mmp17, Mospd3, Msantd2, Msrb2, Muc13, Mxd3, Naa16, Ndufaf4, Nfya, Nr1i2, Nr2c2ap, Obp2b,
Or6f2, Orc6, Pbx2, Pdp2, Pik3r3, Ppp1r8, Ppp2r5a, Psmg4, Ptpn12, R3hcc1l, Rab23, Rap2b, Recql, Rubcn, Rgma, Rhobtb2, Rhot1, Rps29, Rps5, S100a6, Scn1a, Sec22b, Sftpc, Sgcb, Slc1a2,
Slc2a4, Slc33a2, Slc6a7, Slc8a1, Spdya, Sstr2, Stard3, Stra6, Sugt1, Sval1, Tcp1, Tdrd3, Teddm1a, Thumpd2, Tmem237, Tor1aip2, Tpcn1, Trappc9, Trrap, Tubgcp6, Ube2f, Wdr47, Wnt5b, Ybx2, Zcwpw1,
Zswim6

Down-regulated or lower (448):
Cops6, Dda1, Actr6, Sv2a, Trim3, Socs2, Ndufb8, Vps33a, Pttg1ip, Prss22, Mad2l2, Prtfdc1, Synpo2, Pgc, Nedd4l, Prune2, Mapk13, Xylt2, Pomc, Fbxo30, Cdkn2a, Psma1, Ccnd3, Atg3, Brca1,
Cbfb, Pfdn1, Scgb1a1, Ccdc22, Zrsr2-ps1, Adprm, Dnajc8, Arrb2, Mss51, Vav2, Fam98b, Faim2, Bicral, Calr4, Prl7d1, Plekhb1, Cebpz, Ercc1, Zfp830, Arl6ip5, Dio3, Cpt1a, Crybg3, Tmem256, Tcea1,
Auh, HIAT1, Gipr, H2bc1, Tmem42, Map2k2, Itgb1bp1, Ppid, Adora1, Mybbp1a, Mgat4a, Pcdhb12, Rwdd2b, Zfp133, Zfp330, Vax1, Gtpbp1, Med22, Sox10, F2rl1, Ppy, Mrps7, Map7d1, Saraf, Pogz,
Tmem59, Mus81, Efcab14, Cmtr1, Tyk2, LOC680097, H3f3b, Vdac2, Inhbe, Ddx19a, Ier3, Mrps16, Atp9b, Mgat5, Zfp644, Arl1, Kcne1, Rbm15b, Tjp2, Sycp3, Cnih4, Ptpn2, Kiaa0232, Cenps, Ambp,
Cycs, Angptl2, Trib1, Ciapin1, Pdzph1, Cym, Pip4k2b, Dhrs7c, Septin1, Bbs4, Cct6a, Col11a1, Isl2, Negr1, Cygb, Ints6, Mink1, Lcn5, Mgat4b, Ehf, Sparc, Samd11, Grk1, Eif2s3, Ttc17,
Cuta, Atp6v1g1, Myc, Bsn, Kdm6b, Uck2, Uck1, Pdzd4, Myh9, Lrrc51, Pdgfc, Lingo2, Mocs3, LOC690734, Zfp709, Hars1, Ninj2, Alg12, Dsc2, Rdh16, Il11, Eva1c, Unc13a, Elk3, Dcn,
Rnasek, Sult1d1, Ptprg, Uba3, Rps13, Pon1, Lsm6, Tada2a, Dpp6, Zeb1, Prl, Uso1, Syt5, Scamp5, Edem1, Slc50a1, Ap1s1, Polr2k, Tyms, Myl3, Cald1, Prok1, Nhlh1, Afap1, Ttl,
Txndc17, Rpl38, Fam135a, Dcx, Gzmk, Camk2n1, Eml2, Myh3, Fut1, Foxp1, Arpc5, Kctd3, Zfp110, Arnt, Slc4a7, Ky, Pnma1, Larp4-ps1, Cd4, Kyat1, Rin2, Nr2f1, Raph1, Rtn4, Cd247,
Scgb2a1, Myt1l, Elf2, Tapbp, Pigo, Cabp1, Htr1b, Wscd1, Akap4, Cpeb3, Mrpl11, Rpusd1, Aoc1, Zfp612, Aip, Fnbp4, Fgl2, Ythdf1, Casq1, Tceanc2, Spsb2, Pyy, Klrk1, Ddx42, Zfp395,
Ccdc102a, Dnpep, Rnf166, Atg4a, Rab8b, Fkbp5, Slc30a1, Slbp, Nfkbie, Apoc3, Hsd17b3, Dnajc21, Gnao1, Hapstr2, Smarcc1, Rab11b, Bspry, Tbr1, Rbfox3, Actl7b, C9orf72, Fhip2b, Ppara, Meis3, Kctd2,
Adm, Fkbp4, Lep, mt-Cytb, Irak1bp1, Arf3, Nat2, Zmym4, Prok2, Rp9, Cyp2c6, Fgd4, Amph, Xirp1, Plekhh3, Klhdc2, Hba-a3, Pex1, Akt1, Diaph3, Irf2bp1, Dohh, Cds2, Vxn, Cacna1i,
Csf3, Tnfrsf4, Bcap31, Crhr2, Nmt1, Prrc2b, Prpf19, Hspa2, Notch2, Kcnq2, Eif4ebp2, Otud7a, Mcpt4, Lemd3, C3ar1, Mrpl9, Fgf2, Champ1, Elovl5, Prss21, Irf7, Adh7, Arl6ip1, Setmar, E2f6,
Scn4b, Tchh, Plcd3, Galnt7, Ublcp1, Tipin, Aco2, Tdg, Mrpl19, Arsb, Farsa, Optn, Pdzd2, Plk1, Cdk11bl1, H2ac1, Kcna1, Numa1, Mob3a, Faslg, Echdc1, Ube2g2, Zfand4, Gstm4, Gzmn,
Mast3, Sh3d19, Pde4dip, Xkr5, Dmrt1, Kctd17, Fkbp9, Lyrm1, Ehd3, Cd46, Il13, Tm9sf3, Stx16, Arpc5l, Smim14, Tomm7, Glycam1, Grid2, Tmem106c, 2610318N02Rikl, Gxylt1, Acvr2a, Glal, Gpc1, Synm,
Zdhhc8, Phf12, Il1a, Nr1d2, Itpr3, Add3, Pphln1, Unc5a, Pth2r, Pitx1, Igtp, Pcnx1, Tcf20, Wipf3, Ackr5, Mtfmt, Pkib, HIST1H2BH, Mier1, Pcgf1, A1bg, Igsf3, Taf10, LOC362795, Mecom,
Dnajc14, Dynlt3, Sycp2, Hip1, Bpnt2, Asf1a, Bace2, Dhx36, LOC363306, U2surp, Max, Osbp2, Mkrn1, Rgcc, Nalcn, Prp2l2, Irf2bpl, Anxa4, Aagab, Tmem9b, Cst8, Ddx39b, Szrd1, Sema3a, Smyd2,
Adpgk, C9h2orf69, Sephs2, Dcc, Setd3, Parpbp, Ranbp3, Ube2n, Pef1, Luc7l3, Vamp1, Uqcc4, Areg, Ints6l, Gpr149, Ube2q1, Taf9, U2af2, Serinc3, Gfus, Snx15, Nudt1, Mmgt2, Echs1, Vps4a,
Pgrmc2, Bub1b, Chrna9, Gtf2a1, Cpsf4, Rrbp1, Folr1, Mak, Prpf18, Sptbn4, Sbds, Usp13, Pitpnm1, Yy1, Cnot7, Golt1b, Zfp326, Psme1, Ccne2, Sgsm2, Sv2c, Opcml, Tspy1

Study: GSE11091
